Organism: Homo sapiens
Source: Harmonizome dataset Tahoe Therapeutics Tahoe 100M Perturbation Atlas
Set type: drug perturbation
Association: gene-drug perturbation associations by differential expression of gene following drug perturbation
Measurement: gene expression by RNA-seq

Increased expression (100):
- ITGB1 (integrin subunit beta 1)
- EEF2 (eukaryotic translation elongation factor 2)
- SRRM2 (serine/arginine repetitive matrix 2)
- HIVEP2 (HIVEP zinc finger 2)
- UBR5 (ubiquitin protein ligase E3 component n-recognin 5)
- KDM6A (lysine demethylase 6A)
- PSME4 (proteasome activator subunit 4)
- GBE1 (1,4-alpha-glucan branching enzyme 1)
- RPL3 (ribosomal protein L3)
- RASA2 (RAS p21 protein activator 2)
- NAV3 (neuron navigator 3)
- EEF1A1 (eukaryotic translation elongation factor 1 alpha 1)
- AKAP12 (A-kinase anchoring protein 12)
- WDR43 (WD repeat domain 43)
- NUP58 (nucleoporin 58)
- KMT2E (lysine methyltransferase 2E (inactive))
- PSMD14 (proteasome 26S subunit, non-ATPase 14)
- PPP2R2A (protein phosphatase 2 regulatory subunit Balpha)
- SRPK2 (SRSF protein kinase 2)
- SET (SET nuclear proto-oncogene)
- P4HB (prolyl 4-hydroxylase subunit beta)
- IGF2BP2 (insulin like growth factor 2 mRNA binding protein 2)
- ADAM17 (ADAM metallopeptidase domain 17)
- RPS18 (ribosomal protein S18)
- WAC (WW domain containing adaptor with coiled-coil)
- PIAS2 (protein inhibitor of activated STAT 2)
- RTN4 (reticulon 4)
- MCL1 (MCL1 apoptosis regulator, BCL2 family member)
- ATP13A3 (ATPase 13A3)
- ADAM9 (ADAM metallopeptidase domain 9)
- ANXA5 (annexin A5)
- VMP1 (vacuole membrane protein 1)
- BTBD9 (BTB domain containing 9)
- AGO2 (argonaute RISC catalytic component 2)
- FOXJ3 (forkhead box J3)
- RPS2 (ribosomal protein S2)
- EPB41L2 (erythrocyte membrane protein band 4.1 like 2)
- SPAG9 (sperm associated antigen 9)
- ZBTB43 (zinc finger and BTB domain containing 43)
- RB1CC1 (RB1 inducible coiled-coil 1)
- KMT2C (lysine methyltransferase 2C)
- NAA35 (N-alpha-acetyltransferase 35, NatC auxiliary subunit)
- GATAD2B (GATA zinc finger domain containing 2B)
- LUC7L2 (LUC7 like 2, pre-mRNA splicing factor)
- RNF145 (ring finger protein 145)
- KDM2A (lysine demethylase 2A)
- PNN (pinin, desmosome associated protein)
- DGKI (diacylglycerol kinase iota)
- SNX9 (sorting nexin 9)
- SHANK1 (SH3 and multiple ankyrin repeat domains 1)
- RBM33 (RNA binding motif protein 33)
- MYH9 (myosin heavy chain 9)
- TPM3 (tropomyosin 3)
- PICALM (phosphatidylinositol binding clathrin assembly protein)
- GOLGA4 (golgin A4)
- RAD23B (RAD23 nucleotide excision repair protein B)
- PABPC1 (poly(A) binding protein cytoplasmic 1)
- TPR (translocated promoter region, nuclear basket protein)
- RBM5 (RNA binding motif protein 5)
- CHD1 (chromodomain helicase DNA binding protein 1)
- USP34 (ubiquitin specific peptidase 34)
- TBC1D23 (TBC1 domain family member 23)
- BBX (BBX high mobility group box domain containing)
- SRRM1 (serine and arginine repetitive matrix 1)
- CREB5 (cAMP responsive element binding protein 5)
- ITCH (itchy E3 ubiquitin protein ligase)
- BHLHE40 (basic helix-loop-helix family member e40)
- PDIA3 (protein disulfide isomerase family A member 3)
- PHF3 (PHD finger protein 3)
- HNRNPM (heterogeneous nuclear ribonucleoprotein M)
- KTN1 (kinectin 1)
- DIAPH1 (diaphanous related formin 1)
- COPA (coat protein complex I subunit alpha)
- TRPC4AP (transient receptor potential cation channel subfamily C member 4 associated protein)
- WDR26 (WD repeat domain 26)
- SMG6 (SMG6 nonsense mediated mRNA decay factor)
- NCKAP1 (NCK associated protein 1)
- PNISR (PNN interacting serine and arginine rich protein)
- TRAM1 (translocation associated membrane protein 1)
- SREK1 (splicing regulatory glutamic acid and lysine rich protein 1)
- SBF2 (SET binding factor 2)
- CAPRIN2 (caprin family member 2)
- WRN (WRN RecQ like helicase)
- PCBP2 (poly(rC) binding protein 2)
- RNF19A (ring finger protein 19A, RBR E3 ubiquitin protein ligase)
- EWSR1 (EWS RNA binding protein 1)
- PTBP2 (polypyrimidine tract binding protein 2)
- HNRNPDL (heterogeneous nuclear ribonucleoprotein D like)
- PIAS1 (protein inhibitor of activated STAT 1)
- STC1 (stanniocalcin 1)
- SLMAP (sarcolemma associated protein)
- GPCPD1 (glycerophosphocholine phosphodiesterase 1)
- ARGLU1 (arginine and glutamate rich 1)
- EIF4B (eukaryotic translation initiation factor 4B)
- HDGF (heparin binding growth factor)
- KDM1A (lysine demethylase 1A)
- MARCHF7 (membrane associated ring-CH-type finger 7)
- CORO1C (coronin 1C)
- PPFIBP1 (PPFIB scaffold protein 1)
- RCOR1 (REST corepressor 1)

Decreased expression (100):
- MT2A (metallothionein 2A)
- DLC1 (DLC1 Rho GTPase activating protein)
- HSPA5 (heat shock protein family A (Hsp70) member 5)
- ACTG1 (actin gamma 1)
- HMGA2 (high mobility group AT-hook 2)
- IFI16 (interferon gamma inducible protein 16)
- GAPDH (glyceraldehyde-3-phosphate dehydrogenase)
- SMURF2 (SMAD specific E3 ubiquitin protein ligase 2)
- FRMD6 (FERM domain containing 6)
- RPL12 (ribosomal protein L12)
- TMSB10 (thymosin beta 10)
- RPLP1 (ribosomal protein lateral stalk subunit P1)
- TTR (transthyretin)
- SEMA3A (semaphorin 3A)
- RPL8 (ribosomal protein L8)
- RPS8 (ribosomal protein S8)
- ZNF438 (zinc finger protein 438)
- C2CD2 (C2 calcium dependent domain containing 2)
- RPL30 (ribosomal protein L30)
- AHNAK (AHNAK nucleoprotein)
- STAT1 (signal transducer and activator of transcription 1)
- SP100 (SP100 nuclear body protein)
- NABP1 (nucleic acid binding protein 1)
- PGK1 (phosphoglycerate kinase 1)
- RPL32 (ribosomal protein L32)
- TPT1 (tumor protein, translationally-controlled 1)
- RPL35A (ribosomal protein L35a)
- RPL23 (ribosomal protein L23)
- RPS19 (ribosomal protein S19)
- HSP90B1 (heat shock protein 90 beta family member 1)
- ABL2 (ABL proto-oncogene 2, non-receptor tyrosine kinase)
- RPLP0 (ribosomal protein lateral stalk subunit P0)
- MTDH (metadherin)
- PARP14 (poly(ADP-ribose) polymerase family member 14)
- RPL19 (ribosomal protein L19)
- JUN (Jun proto-oncogene, AP-1 transcription factor subunit)
- RPS29 (ribosomal protein S29)
- MTAP (methylthioadenosine phosphorylase)
- ARHGAP22 (Rho GTPase activating protein 22)
- RPS25 (ribosomal protein S25)
- SPIDR (scaffold protein involved in DNA repair)
- RPL36 (ribosomal protein L36)
- SSR3 (signal sequence receptor subunit 3)
- RPL9 (ribosomal protein L9)
- SCD (stearoyl-CoA desaturase)
- TCF12 (transcription factor 12)
- SLC38A2 (solute carrier family 38 member 2)
- ALCAM (activated leukocyte cell adhesion molecule)
- BZW1 (basic leucine zipper and W2 domains 1)
- RPL31 (ribosomal protein L31)
- SAMD12 (sterile alpha motif domain containing 12)
- RPS21 (ribosomal protein S21)
- RPS4X (ribosomal protein S4 X-linked)
- EIF1 (eukaryotic translation initiation factor 1)
- EIF4G3 (eukaryotic translation initiation factor 4 gamma 3)
- RPS24 (ribosomal protein S24)
- ERC1 (ELKS/RAB6-interacting/CAST family member 1)
- ACSL4 (acyl-CoA synthetase long chain family member 4)
- RPL34 (ribosomal protein L34)
- ENO1 (enolase 1)
- TAS2R14 (taste 2 receptor member 14)
- CALU (calumenin)
- RPS5 (ribosomal protein S5)
- S100A2 (S100 calcium binding protein A2)
- ERBIN (erbb2 interacting protein)
- LPP (LIM domain containing preferred translocation partner in lipoma)
- TPM4 (tropomyosin 4)
- GNAS (GNAS complex locus)
- ZEB1 (zinc finger E-box binding homeobox 1)
- STAU1 (staufen double-stranded RNA binding protein 1)
- HLA-C (major histocompatibility complex, class I, C)
- FUS (FUS DNA/RNA binding protein)
- TASP1 (taspase 1)
- BRAF (B-Raf proto-oncogene, serine/threonine kinase)
- CMSS1 (cms1 ribosomal small subunit homolog)
- RPS20 (ribosomal protein S20)
- EIF2AK2 (eukaryotic translation initiation factor 2 alpha kinase 2)
- NFIA (nuclear factor I A)
- RPL13A (ribosomal protein L13a)
- DEK (DEK proto-oncogene)
- RPLP2 (ribosomal protein lateral stalk subunit P2)
- AHI1 (Abelson helper integration site 1)
- RPS27A (ribosomal protein S27a)
- PKP4 (plakophilin 4)
- ARL6IP1 (ARL6 interacting reticulophagy regulator 1)
- MTHFD1L (methylenetetrahydrofolate dehydrogenase (NADP+ dependent) 1 like)
- UGGT2 (UDP-glucose glycoprotein glucosyltransferase 2)
- GPHN (gephyrin)
- RPL18 (ribosomal protein L18)
- TM4SF1 (transmembrane 4 L six family member 1)
- FTL (ferritin light chain)
- SERPINE1 (serpin family E member 1)
- LDHA (lactate dehydrogenase A)
- MCTP1 (multiple C2 and transmembrane domain containing 1)
- MT1X (metallothionein 1X)
- SQLE (squalene epoxidase)
- ARHGEF28 (Rho guanine nucleotide exchange factor 28)
- RIGI (RNA sensor RIG-I)
- ZNFX1 (zinc finger NFX1-type containing 1)
- RPL28 (ribosomal protein L28)

Set: Methyl aminolevulinate (hydrochloride)_RKO
Methyl aminolevulinate (hydrochloride) perturbation in RKO cell line (Tahoe Therapeutics)
